# HDC

Organism: Homo sapiens
Source: Harmonizome dataset LINCS L1000 CMAP CRISPR Knockout Consensus Signatures
Set type: gene perturbation
Association: gene-gene associations by differential expression of gene A following perturbation of gene B
Measurement: gene expression by L1000 assay

histidine decarboxylase. This gene encodes a member of the group II decarboxylase family and forms a homodimer that converts L-histidine to histamine in a pyridoxal phosphate dependent manner. Histamine regulates several physiologic processes, including neurotransmission, gastric acid secretion,inflamation, and smooth muscle tone.[provided by RefSeq, Aug 2010] (NCBI Entrez Gene Database, 3067)

Increased expression (249):
CA2, HMGCS2, FABP4, XIC, KRT23, TPBG, ELANE, BRD2, SLC39A14, GSTA1, ACKR3, ABAT, MFAP5, CD9, ZNF395, COMP, GAB2, RYBP, ADIRF, DHRS2, UGT2B28, STC2, CSRP2, RAPGEF5, CLU,
RNPS1, GOLGA8A, GAREM1, RGS5, SCRG1, PCK1, KRT14, SCGB2A1, ABLIM1, AKR1C3, CFB, VCAM1, S100A8, SCGB1D2, SOX9, S100A4, KLF5, GNA11, CFH, BRD4, HMOX1, BTG1, ANKRD11, TNFAIP6, COL11A1,
BGN, MT1X, KLK5, SCGB2A2, ASAP2, GRIA2, HSPA2, PXDN, TMCC1, C1S, PLAT, MAST4, KRAS, AGT, TYMS, FNDC3B, TRIM29, MPO, BEX1, AZGP1, MELK, TIMP3, NDRG1, FRY, CTSL,
CHI3L1, MMP2, PCOLCE2, PPFIA1, APOLD1, SGCE, APOA1, KHDRBS3, PCCB, S100P, SLC38A1, HMGCS1, APOH, PROM1, MAGEA3, MYO1D, PENK, AEBP1, OSBPL1A, ZW10, TOM1L1, PCNA, BMP2, SMC1A, REXO2,
SLC20A1, SNX7, ZCCHC14, KLF2, VTCN1, PLSCR4, CX3CL1, FADS3, MSLN, MYO5C, RGS16, EGR1, NCOA6, CPT1A, NEAT1, C3, KRT17, MRPS30, MAP7, ALDH1A1, FZD6, SFRP1, MYC, ASPN, CHD4,
MX1, RGCC, ALB, IARS2, SLC39A6, AHSG, MS4A3, SERPINB5, SLC2A10, LMO2, COL14A1, APOB, PUF60, LTBP2, MYO6, BCAP31, ABCB1, ADCY9, FGF9, ADAMTS1, POLR2D, PDGFD, KIF5B, ACTN1, ETV5,
ANPEP, RRAGC, LEPROT, SELE, VTN, HSPA4L, MAGED2, ALAS1, CLC, ACTN4, CEACAM1, PFDN2, KMT5B, ADI1, PTGS2, FBLN5, SPAG9, NPIPA1, SQLE, ALCAM, IFI27, CNN3, TM4SF1, ZMYM2, PSCA,
BHMT2, UAP1, PEG3, S100A9, LRRFIP1, TFF3, SLIT2, INHBA, CDH2, AZU1, GOLGA8H, SPINK1, AUTS2, CDKN2A, SIRPA, TRIB3, CEBPA, THBS4, CSRP3, UVRAG, SLC25A13, GAS6, KANK1, NAA15, SETD5,
GRN, AKR1C2, FMOD, KAZN, BCAT2, ITSN2, HSD17B2, HECA, TCN1, TASOR2, F3, RBMS1, PNMA1, ADGRG6, FABP1, ADIPOR2, BEX3, SUPV3L1, PLEKHA1, RAP1GAP, SELENOP, CSNK1E, CHD9, COBLL1, CPE,
LRP5, PRKD3, TSC22D2, ISG15, ARNT2, YES1, CD164, PDGFRL, TAP1, ACD, TGIF1, SLC7A8, ISYNA1, GPX3, MT1M, CXCL6, YWHAB, EMP1, SF3B2, ARMCX3, PLEKHB1, TMSB15A, SERPINA6, PHACTR2

Decreased expression (250):
RPS4Y1, NVL, SLC39A8, EIF1AY, TFPI2, SFTPA2, KDM5D, SIRT3, MLPH, RGS10, JCHAIN, SFTPC, KYNU, CDCA4, CD48, LCP1, NFKBIE, ZNF589, MMP12, SCGB1A1, AKR7A3, SFTPB, ACP3, AGR2, CASP10,
CLEC7A, THBS1, LPCAT1, ADH5, OLFM1, HOPX, CD52, SELENOW, KIF2C, TMC5, ZBTB18, MOXD1, IKBKE, TLR4, MZB1, NPR3, CNPY3, TADA2A, PRPF4, PTPN22, HLA-DQA1, MRPS16, ID1, TMEM38B, TXN,
CMPK1, FRS2, CRYBG1, PLGRKT, LST1, TXNIP, DMBT1, AP1S2, PTGES, TMEM14B, SFTPD, IL2RG, GALC, CCNA2, GYPC, ADGRE1, CD8A, AIF1, TFPI, LY86, NBL1, DHDDS, EVI2A, NKX2-1, CCL5,
DNMT3B, CXCL12, EIF4E, SLC15A2, IFITM1, PACSIN3, GNG11, CD3E, ANXA6, BPHL, EPHB2, COL6A3, CTSC, SLC34A2, CPVL, MSMB, CD86, NELL2, MARCKSL1, RPL36, SLAMF7, FGR, CD4, SLC16A6, PPP3CB,
OPHN1, TESC, LSM5, FYB1, CTNNAL1, COLEC12, ZDHHC4, MBOAT7, PRDX4, JPT1, SIDT1, RAB20, RAB25, NEFH, CTSH, BIN2, ARHGAP15, SET, H2AC6, LGALS13, NDUFB1, POLR2L, PDLIM3, CD27, CD1D,
CD3D, ADRA2A, RAMP1, PAMR1, LSR, AASDHPPT, TMEM158, ZDHHC6, HPRT1, WNT5B, ELF3, SRD5A1, DES, NR2F1, CCL18, NPM1, IGFBP4, EIF4B, BCL2A1, MYBPC1, GPR183, TIMM9, PDE4D, AGTPBP1, RNASE6,
SERPINF1, TBXT, CHIT1, CAND1, CLDN8, CD1E, SORD, BPIFA1, CYP1B1, NQO1, ZNF593, REG1B, ATP1A2, CLDN4, RBM47, SV2B, CD7, SPAG16, NFE2L3, PGD, RAP2C, ABCA1, SRSF1, HSDL2, BIRC5,
DPYD, SURF1, TNFRSF17, NDUFB5, PLA2G7, NUDT4, SCO2, EAF2, LPAR6, ACTA2, DEGS1, NCKAP1L, GREB1, TTTY15, HMGN2, ARHGAP6, DHRS3, USP9Y, KLK2, EIF5A, DDX11, NNAT, PTGDS, CXCL13, ZBED5,
SKIC8, LUM, RPS17, SLC5A6, THEMIS2, LYRM4, CD33, SRC, RCAN1, IDO1, PSIP1, COL7A1, ATP5PD, COX15, ACOX2, LGALS2, VAMP5, TMEM168, RPL10A, TMPRSS2, SLC47A1, GPR65, IGF2BP3, LPXN, OPN3,
POU5F1B, IL10RA, TNNC1, ZNF518A, MAL, TMEM164, NDUFA3, RPS25, ZNF185, MMP7, KLF10, TMEM268, MDK, BACH1, CD2, STAC, PSAP, NUP37, EDF1, TNFRSF1B, APIP, PTTG3P, PAGE4, BRD3, SERPINB6

Link: https://ncbi.nlm.nih.gov/gene/3067
